Organism: Homo sapiens
Source: Enrichr library RummaGEO DrugPerturbations 2025
Set type: genes differentially expressed after treatment with a drug or compound
Resource: https://rummageo.com/

Up-regulated or higher (1226):
A3GALT2 AAK1 ABAT ABCA1 ABCB11 ABCB7 ABHD17B ABHD2 ABHD3 ABHD5 ABRACL ACAP3 ACBD5 ACBD7 ACHE ACOX1 ACSBG1 ACSS1 ACTL6B ACTN2 ACTR3B ACVR2A ACVR2B ADA ADAM20
ADAM32 ADAMTS10 ADCY1 ADD2 ADGRA1 ADGRB1 ADGRV1 ADH7 ADORA1 ADPRHL1 AFF2 AFF4 AGAP9 AGPS AHCYL1 AHNAK2 AIFM1 AKAP1 AKAP9 AKR1C3 ALDH3A2 ALDH8A1 ALK ALPP ALX3
AMBN AMMECR1 ANK1 ANKFN1 ANKRD10 ANKRD12 ANKRD13B ANKRD34B ANKRD63 ANO1 ANTKMT ANXA2R AP1S2 APBA2 APP ARFGEF1 ARHGAP18 ARHGAP33 ARHGAP42 ARHGDIG ARHGEF3 ARHGEF6 ARL4C ARMH4 ARRB2
ARX ASCC3 ASCL1 ASF1A ASF1B ASIC1 ASIC5 ASXL1 ATG16L2 ATG4A ATP11A ATP1B3 ATP2C1 ATP6V1G1 ATP6V1H ATRNL1 ATXN7L2 AVIL B3GNT6 B4GALNT1 B4GALNT3 BAZ2B BCAM BCAT2 BCL11B
BCL2 BCL2L1 BCL2L13 BEX2 BEX5 BHLHE22 BICD1 BMAL2 BPIFC BRICD5 BRMS1L BRSK2 BST2 BTBD10 BUB1B-PAK6 C14orf132 C20orf204 C22orf42 C2CD4A C6orf141 C6orf15 CA12 CA4 CAB39L CABCOCO1
CALB1 CALM1 CAMK2N2 CAMSAP1 CAMSAP3 CAPN5 CAPN9 CAPRIN2 CASP3 CASP6 CAVIN4 CBFA2T2 CBFA2T3 CBX8 CCDC112 CCDC14 CCDC17 CCDC83 CCDC85C CCDC88A CCDC9B CCKBR CCNG2 CCNJL CCNL2
CCNT2 CD207 CD226 CD38 CD74 CDC42BPG CDC42EP4 CDCP1 CDHR1 CDHR2 CDIP1 CDK19 CDK5R1 CDK5R2 CDKN2C CEACAM1 CELF2 CELF3 CELF4 CELF5 CELSR3 CENATAC CEND1 CENPVL1 CENPVL2
CEP170B CEP85L CER1 CERK CERS6 CERT1 CES1 CFAP161 CFAP298 CFAP95 CFI CHD7 CHIT1 CHPT1 CHRM4 CHRNA9 CHRNB1 CHRNB4 CHST10 CIAO3 CIART CIB2 CIBAR1 CIITA CKB
CKMT2 CLASP1 CLASP2 CLCN6 CLDN2 CLDND1 CLEC2A CLEC2D CLIC6 CLIP3 CLNS1A CLSTN1 CNDP2 CNGB1 CNIH3 CNN3 CNOT6 CNTN2 COCH COL4A5 COL4A6 COLGALT2 COMMD10 COMMD3-BMI1 CORO2B
CORO7-PAM16 CPEB1 CPLX1 CPLX3 CPNE7 CPSF4 CPSF4L CRACD CRHBP CRIP2 CROCC CROT CRYZ CSNK1E CSRP2 CTNNA1 CWH43 CYB5A CYBC1 CYFIP1 CYP4F11 CYP4F12 CYSTM1 CYYR1 DAZAP2
DBN1 DBNDD1 DCAF16 DCX DDB2 DDO DENND11 DGCR6L DGKI DHFR DHPS DHRS3 DIP2B DIPK1C DLG1 DLGAP3 DLL3 DLX1 DLX2 DLX5 DLX6 DMRTA1 DMRTA2 DMTF1 DMTN
DNAAF2 DNAH10 DNAH5 DNAJC18 DNAJC22 DNM3 DOCK11 DOCK3 DOK5 DOP1A DOT1L DPF3 DPY19L2 DPYSL3 DPYSL4 DRC5 DRD1 DRD2 DSCAM DTD1 DTX1 DUSP28 DUSP4 DYNAP DYNC1LI2
DYNLL2 DYRK1B E2F7 EAF1 EBF3 ECI2 EDA2R EEF1A2 EFNB1 EGF EID2B EIF2AK3 ELAPOR2 ELAVL3 ELAVL4 EME2 EML1 EML2 EML6 EMX1 ENC1 ENOPH1 EOMES EP400 EPHX1
EPOR EPS8L1 ERAP2 ERI1 ERRFI1 ETFRF1 ETV5 EXOC3L1 EXTL3 EZH2 EZR F11R F3 FABP6 FABP7 FAM107A FAM163B FAM171B FAM181B FAM184B FAM199X FAM20C FAM219A FAM222A FAM229A
FAM89B FAM9A FBRSL1 FBXL16 FBXO2 FBXO32 FCGBP FEM1C FEZ2 FEZF1 FEZF2 FGD4 FGD6 FGFRL1 FIZ1 FLG2 FLOT1 FLOT2 FMNL2 FMNL3 FNDC5 FOLR2 FOXA3 FOXG1 FOXN2
FOXP4 FRA10AC1 FRMPD3 FRYL FSBP FSCN2 FSD1 FSIP2 FTH1 FXYD6-FXYD2 FZD5 FZD8 GAB2 GABBR1 GABRA5 GADD45G GAL3ST1 GAL3ST4 GALNT15 GALNTL6 GALP GARIN1A GARIN1B GASK1A GATAD2B
GBP2 GCNA GCNT1 GCNT2 GCSH GDAP1 GDI1 GET3 GFAP GFER GFY GIPR GJA1 GJB5 GLCCI1 GLDC GLIS3 GLUL GNG3 GNG7 GNG8 GOLGA6L4 GOLGA6L9 GPAT3 GPC1
GPC2 GPD1L GPR137C GPR173 GPR37L1 GPR50 GPR75-ASB3 GPR88 GPRIN1 GRAMD1A GRAMD1C GRB10 GRB14 GREB1L GRIK3 GRIP2 GRK1 GRPR GRTP1 GSX2 GTF2F2 GTF3C5 H1-2 H2AC25 H2BC21
H2BC26 H2BW2 H3C7 HAUS6 HBEGF HCRT HDAC10 HDAC2 HDAC5 HDAC9 HECA HES6 HES7 HEY1 HFE HIGD1A HIP1R HIPK2 HIVEP3 HKDC1 HLA-A HLA-B HLA-C HLA-DMA HLA-DOA
HLA-DPA1 HLA-DQA1 HLA-DQB2 HLA-DRA HLA-DRB1 HLA-DRB3 HLA-DRB4 HLA-F HNRNPH1 HNRNPH3 HOMER2 HOPX HOXA3 HOXA4 HOXA6 HOXB2 HRC HRH2 HRH3 HRK HSF4 HSF5 HSPA12A HUNK HYAL2
IGFBPL1 IGSF1 IGSF11 IGSF8 IKZF5 IL33 IMPG2 INA INO80B INPP5J INPPL1 INSM2 IP6K2 IPO9 IQCB1 IQCN IRS2 IRS4 ISG15 ISL2 ISLR2 ITGA7 ITPK1 IZUMO1 JMJD1C
JMJD7-PLA2G4B JPH3 JPT1 KALRN KANTR KAT6B KAT7 KATNAL1 KATNAL2 KCNAB2 KCNAB3 KCND3 KCNH1 KCNH2 KCNIP4 KCNJ10 KCNJ13 KCNJ9 KCNN4 KCNQ5 KCTD13 KDM4A KDM6B KHDRBS3 KIAA1191
KIF21A KIF3B KIF3C KIFBP KLF8 KLHDC8A KLHL17 KLHL20 KLHL35 KMT2C KMT5C KNDC1 KRT20 KRTAP5-1 KYAT3 L3MBTL1 LAG3 LBX1 LCN9 LCOR LCORL LCT LDAH LENG8 LEPROTL1
LETM2 LHFPL3 LHX1 LHX2 LIFR LIMD1 LIPG LITAFD LMBR1L LMBRD2 LMO1 LMO2 LNX1 LOC100288966 LRATD1 LRRC17 LRRC40 LRRC53 LRRC8A LRRC8D LRRCC1 LRRN3 LRRTM2 LSM14B LTBP4
LYST LZTS1 MAB21L3 MACF1 MAGI3 MAMDC4 MAN1C1 MAN2A2 MANEAL MAP1B MAP2K5 MAP3K19 MAP3K21 MAP3K4 MAP4K4 MAPK11 MAPK4 MAPKAPK5 MAPKBP1 MAPT MARK1 MATCAP1 MB MCC MCF2L
MCUB MDGA1 MED12 MEIS2 METAP1D METRN METTL27 MEX3C MFAP5 MGRN1 MICAL3 MICALL2 MINDY2 MLLT11 MMP15 MMP24 MOG MORC4 MPP2 MPP3 MROH1 MRPS30 MRPS6 MSANTD3-TMEFF1 MSI2
MSS51 MTERF1 MTM1 MTMR1 MUSTN1 MXD1 MXD3 MYBPC1 MYCN MYO10 MYO18A MYO5A MYO6 MYO7A MYOG MYT1L NCAN NDRG3 NDUFAF6 NECAB1 NECAP1 NECTIN1 NEDD4L NEDD9 NELFCD
NES NEUROD2 NEUROD6 NEUROG1 NEUROG2 NEXMIF NFAM1 NFASC NFE2L2 NFE2L3 NHERF1 NHLH1 NHLRC1 NHS NKAIN1 NKX2-1 NKX6-2 NLGN1 NLRC5 NLRP4 NMNAT3 NOG NOL4L NONO NOTCH2NLB
NOX4 NPAS2 NPIPA2 NPIPA8 NPIPB12 NPIPB13 NPIPB3 NPIPB5 NPIPB7 NPPC NPY2R NR2E1 NRBP2 NRCAM NRG1 NRM NRN1 NRP2 NSD2 NSG2 NT5C2 NTNG2 NUAK1 NUBP2 NUDT19
NUDT4 OAS1 OCA2 OCLN OCRL OIP5 OLFM1 OLIG1 OLIG2 ONECUT3 OPHN1 ORC4 OSBPL6 OSBPL8 OTUD6B OTX2 PABIR2 PAFAH1B2 PAPSS1 PAQR4 PAQR6 PARP10 PAX2 PAX8 PAXBP1
PCBP4 PCDH10 PCDHA11 PCDHAC1 PCDHB11 PCDHB6 PCGF3 PCGF5 PCNA PCNX2 PCP4 PDCL3 PDRG1 PDZD2 PELI2 PEPD PGM2L1 PHEX PHF8 PHLDA1 PHLPP1 PHOX2A PHYHIPL PI4KA PID1
PIGZ PIK3R2 PIPOX PITPNC1 PJA1 PKMYT1 PKN1 PLA2G3 PLA2G4B PLAGL2 PLCD1 PLCE1 PLCG1 PLEKHM1 PLP1 PLPP2 PLPP6 PLS1 PLXNA3 PM20D1 PMAIP1 PMP2 PODXL2 POGK POLR2J3
POU2F1 PPM1E PPM1G PPM1N PPME1 PPP1CB PPP1R12C PPP1R21 PPP2R1A PPP2R3B PPP2R5E PPT1 PRCC PRDM13 PRDM16 PRDM7 PRDX2 PRDX5 PRG2 PRICKLE2 PRKCG PRKCQ PRKRA PRKX PRMT9
PROB1 PROC PROKR2 PROM2 PRPH2 PRPS2 PRPSAP2 PRR18 PRR36 PRSS33 PRXL2B PSMB8 PSMD10 PSME3IP1 PSMG4 PSRC1 PTCD3 PTCH1 PTCH2 PTCHD1 PTPN4 PTPRE PTPRM PTPRS PUF60
PWWP2A QDPR QRICH2 RAB11FIP1 RAB12 RAB33A RAB3A RAB3GAP2 RAB40AL RAB4B RAB8B RAD51D RAI1 RANBP6 RANBP9 RASA4 RASGRF2 RASL11B RASSF4 RBM20 RBM41 RBM6 RBMX2 RBPJ RCAN2
RCOR2 RDH13 RDH16 RDX REPS1 REV3L RFFL RFK RGL3 RGL4 RGPD8 RGS12 RGS3 RGS8 RHBDL3 RIPK4 RIPOR2 RIPPLY1 RNF11 RNF112 RNF115 RNF128 RNF180 RNF19A RNF5
RORC RPEL1 RPRD1A RPS6KA2 RPS6KL1 RRM2B RSKR RTKN2 RTL5 RTL9 RTTN RUNDC3A RUNX1T1 S100Z SACM1L SACS SALL1 SAMHD1 SAPCD2 SARM1 SBF2 SBK2 SCAF4 SCARA3 SCART1
SCG3 SCGB1D2 SCGN SCN1A SCN4B SCNN1B SCRN1 SCRT1 SCRT2 SCX SDK1 SEC14L1 SEC14L2 SEL1L3 SEPTIN14 SERGEF SEZ6 SFT2D2 SGCB SHC4 SHD SHOC1 SHOX2 SHTN1 SINHCAF
SIRAL2 SKA2 SKAP2 SKIDA1 SKOR1 SLC12A5 SLC17A6 SLC17A7 SLC1A2 SLC22A14 SLC22A7 SLC25A14 SLC25A18 SLC25A25 SLC25A36 SLC25A45 SLC26A7 SLC26A9 SLC29A2 SLC29A4 SLC2A12 SLC32A1 SLC44A5 SLC4A11 SLC4A8
SLC5A3 SLC6A13 SLC6A20 SLC6A8 SLC7A8 SLC8A2 SLC9A4 SLCO5A1 SMAD1 SMAP2 SMARCE1 SMIM29 SMIM32 SMOC1 SNAPC3 SNCAIP SNRPA1 SNRPN SNTG1 SNX18 SOCS4 SOCS6 SORL1 SOX11 SOX4
SOX8 SP9 SPATA13 SPDYA SPECC1 SPINK5 SPRING1 SPRY4 SPSB4 SPTBN2 SREBF1 SRI SRP9 SRRM4 SS18L1 SSH2 SSTR2 SSX2IP ST18 STAMBP STEAP3 STIM2 STK32A STK39 STMN1
STMN3 STMN4 STON1-GTF2A1L STOX1 STXBP1 SULT1A1 SULT6B1 SUPT7L SV2A SVIP SVOP SYNE2 SYNGR2 SYNGR3 SYP SYT12 SYT14 TAC3 TAC4 TAF1C TAF7 TAF9B TAFAZZIN TANC2 TAPT1
TARS3 TAS2R4 TBC1D12 TBCC TBR1 TBX1 TBX10 TCEAL1 TDP1 TEPSIN TERF2IP TET3 TEX19 TFDP2 THBS4 THSD4 TKTL1 TLCD3B TLE2 TLE4 TLK1 TLX2 TLX3 TM6SF2 TMC7
TMCO2 TMEM121B TMEM131 TMEM132E TMEM158 TMEM164 TMEM178A TMEM260 TMEM35A TMEM38A TMEM62 TMSB15B TMSB15C TMT1B TNFRSF10A TNK2 TNKS TNNC1 TNNT1 TNRC6C TOM1L2 TOP1 TOP6BL TOX TP53
TP53INP2 TPGS2 TPST2 TRAF6 TRAPPC13 TRDMT1 TRH TRIM14 TRIM24 TRIM33 TRIM36 TRIM46 TRIM71 TRMT10A TRPM8 TRPT1 TSPAN32 TSPAN5 TTC39A TTC9B TTLL6 TTLL7 TUBA1A TUBB3 TUBB4A
TUBB8 TUBGCP4 TULP4 TXNDC16 TYRO3 UBALD2 UBE2H UBE2N UBQLNL UCP2 UMAD1 UNC13B UNCX UPF3A UPRT USF1 USP3 USP39 USP46 USP49 USP6NL USP7 VAMP2 VAV2 VAX1
VBP1 VEGFA VEZF1 VPS37B VSNL1 VSTM2B WBP2 WDR13 WDR47 WHAMM WIZ WSB1 XKR7 YWHAQ ZBTB18 ZBTB32 ZBTB7C ZC3H12C ZC3H4 ZC3H8 ZC4H2 ZCCHC18 ZDHHC11 ZDHHC11B ZDHHC12
ZDHHC13 ZDHHC14 ZDHHC2 ZDHHC21 ZDHHC23 ZEB1 ZFP37 ZFTA ZFX ZFYVE28 ZNF107 ZNF160 ZNF180 ZNF181 ZNF195 ZNF253 ZNF274 ZNF280C ZNF292 ZNF326 ZNF385D ZNF419 ZNF423 ZNF428 ZNF431
ZNF48 ZNF480 ZNF518A ZNF519 ZNF532 ZNF541 ZNF561 ZNF589 ZNF605 ZNF638 ZNF653 ZNF664 ZNF670 ZNF675 ZNF682 ZNF700 ZNF703 ZNF708 ZNF738 ZNF763 ZNF784 ZNF8 ZNF83 ZNF91 ZRSR2
ZSCAN9

Down-regulated or lower (1169):
NCAM2 LARP1 XRN2 PTMA ERLN ARCN1 CFH HECA PAQR7 EMC2 PRR5 AKR1E2 OSMR HIPK3 HECW2 TRIM27 TAF5L SLFN12 OS9 COL5A3 ARRDC3 DRP2 GATAD2A ETNK2 MOCS2
OAF ZNF512B CDH23 ING3 GNB4 YTHDF1 DIPK2A PIK3R1 ADM2 SEMA3A KIF16B SURF6 PIGP CHST3 ENOX1 KLF6 UFM1 TOX4 ROBO2 PBX2 RIOX2 GOSR1 COL14A1 CCZ1B GNAI1
HNRNPF GUCY1A1 TACC1 PODNL1 NUS1 PHACTR2 EXT2 RBM43 NBEA NEURL1 TRIP12 STPG1 TMEM161A SGCD ERC1 TRAM1L1 SHC1 DARS1 IRAK1 GLG1 ATG9A PWP2 NYNRIN B3GNT8 PDLIM1
DAAM2 TBL1X PPARGC1A TMED2 FAM114A1 MMP1 CRABP2 IMPACT GPR107 TXNDC11 PLXDC2 PITRM1 STRN P3H4 ARHGEF10 ANXA11 MRS2 CHPF MYLK4 SMAD3 LRIG3 SPTY2D1 CCS SERTAD2 MEF2D
RBMS1 PXMP4 TPT1 HEXB CHCHD7 ADGRF5 CLMP UBTF TRIP6 NDUFA13 GNPDA1 PTPMT1 ACSL3 FOXK1 HPS1 JMJD8 C1QTNF5 TRAF3 ARID3A SETD3 ZBED6 DCN PLOD3 ASH2L GABRA2
LYNX1 SH3TC1 STC1 ITPKC RANBP17 CCDC117 CLN8 ADIPOR1 SIX4 HEG1 CCDC110 NDRG1 GOLGA2 LHFPL6 LAMA2 MOGS FSCN1 AMOTL1 GADL1 TNFRSF21 BMP4 APCDD1L TIRAP PTK7 RCCD1
TRIM44 PRKAR2A NFATC1 ACVRL1 ITPR1 TCF25 PPM1M GRN YEATS4 CHST1 NUCB1 SEC16B ENTPD7 PCYOX1 SLC25A43 TTC7A LHX8 NBPF1 PYGL STK26 CCNG1 GNPAT CNTN5 ACOD1 SIL1
EGLN2 UBFD1 TECPR2 RTL8A ADAMTSL1 SLC3A2 ANKH GLRX ABHD17A RHOBTB1 TRAM1 GMPPA CYP11A1 LACC1 PIGS KIRREL3 OPA3 FMOD OLFML3 KLHL15 TMEM214 PRDX4 AQP10 TMEM147 ATXN7L3
QTMAN JAK1 CIAPIN1 ZFP28 PEAK1 TFAP2B POGLUT2 CDC42EP1 JAZF1 IFNGR1 CFAP73 TMOD3 FZD6 NFATC4 DOCK10 SERTAD4 SLC39A13 ZNF550 PSMA7 MEPCE SUPT16H EEF1AKMT1 SLC27A3 P3H3 RBM7
MOGAT1 MRC2 P4HA1 DAD1 CTDP1 CLTCL1 DENR ACTRT3 XKR8 SPATA20 ZNF83 SCYL1 PLEKHH2 ALG12 PHAF1 NMT1 TLR6 ALG5 SRPRB DNM2 REST EIF3J COL8A2 FBXW4 GAS1
PDGFRL C17orf58 WFS1 PWWP3B SPTLC3 NPRL2 TRPV4 CDX1 STX5 ARHGAP24 ZDHHC1 MARVELD1 PHF23 DERL1 NWD2 CUL5 KATNA1 XXYLT1 PTGES TXLNA TBC1D22A FZD1 CCDC9 NECTIN2 LPAR1
NEGR1 SMIM10 MARCHF8 GPX7 STIMATE POLE4 CTSL ETV3 PIAS3 F13A1 CASP7 PLCL1 GRWD1 TMEM119 PRNP SLC25A32 TRABD2B HFE CALM2 ZNF594 IFT52 SEC62 TGOLN2 SCG5 AP5B1
GADD45B LYSMD3 CHAC1 FLNC OPN3 GCNT4 ACKR3 TOMM20 GLT8D1 IER5L COL16A1 GRAMD1B DELE1 TMEM42 COL21A1 OLFML2A CTDSP2 ARHGAP31 ARHGAP35 INTS10 MRRF RIMS1 DYNC2I1 MMP9 BPI
TIMP1 DDRGK1 IMPDH2 WIPI1 PARD3B ZNF322 PEDS1 CD302 IGF1R PIGT MGMT TM9SF1 ARHGAP1 KDM5A APOE GGT5 EXO5 FKBP10 SPRYD3 LRP12 LAMC3 HM13 SNX7 NEMP2 FKBP8
ZDHHC5 CCN3 TMBIM4 C19orf25 ACOT9 PCTP UBB ZP3 TIMP3 TASOR2 CARD6 PTGIS SIGMAR1 CEMIP SMAD7 GALK1 SLCO3A1 RERGL TXNDC5 IFIT1 TMPRSS4 SLC2A10 MALRD1 GASK1B TSHZ2
CST3 POLE3 ANGPT1 PLS3 RAP2B RAPGEF3 ARHGAP20 SPRED1 COL6A2 ZMYND11 PLCB1 MRPL49 ARMCX2 DMXL1 SLC50A1 DYNLRB2 LHFPL1 CSTF1 RPN1 EFNA5 PIK3C3 LGALS8 SLC35D4 EMP1 RNF212
WASF2 TREM1 BCL9L PDE7B SLC25A27 EDNRA ROMO1 RTL10 STX11 PRKAR1A SHANK2 SLC35E1 IGFBP2 GYPC ACTR8 COL11A1 MANF CCDC127 BAIAP2L1 BFAR SLC25A30 NKAIN2 SUMF2 AVPI1 MAN1A1
POLR3H PSENEN TMEM187 MLIP STAT6 NSD1 CHST14 TMF1 GLRB NME3 HSCB SPATA9 IL18R1 ELOF1 TNRC18 FUCA2 WDR11 ANKS6 GOLGB1 ADA2 CPQ STK32B MTCH1 MAP1LC3A CD4
PRADC1 USH2A EPHA5 SH3GL1 TMEM50A CYP1B1 INTS1 USP48 GPX8 AHDC1 RNF4 EARS2 PHLDB1 SLC8B1 TFG KCNIP3 NDNF IGDCC4 FKBP15 ZFP92 UNC5B CLINT1 FLNB MON2 SPATS2L
CCDC86 MS4A8 CSNK1G1 SSR3 SLC38A10 CHID1 GLMN MFAP4 SLC39A1 FAM89A TNS3 PHF3 KRT86 TUSC3 VKORC1 PUDP MBTPS1 ARHGAP28 SHLD2 ABCA5 WIPF1 LGALS12 HSPA5 FURIN HGSNAT
NIPAL2 FAH HECTD1 MEA1 AJAP1 THBS1 ANXA6 SND1 THUMPD1 GCN1 RALGPS2 ARMC9 CHURC1-FNTB MCFD2 OLFML2B DCUN1D1 PSMB10 GUCY1A2 SH3KBP1 SLC39A9 PRKCH PDE12 TK2 NELFB IGFBP4
MAX PSAT1 SIPA1 PKDCC TLCD3A CLPTM1L NEFH DYNC1I1 SLC2A13 ZNF486 ERGIC3 PDXK ADGRA2 AEBP1 SIMC1 CNRIP1 SLC7A2 MAP3K7 PHLDB2 PDE8A DSEL LAMA4 RIN3 PLA2G15 LMF2
CTNNAL1 BAZ1B ADGRL3 RARA NDN SERPINF1 CNTN4 LIN7A SLC44A2 TMED3 KIFC3 ARMCX3 EGFL7 TRPC4AP PPP1R9B NOTCH3 FRRS1 TUG1 TSC22D4 THSD1 EIF5A2 NRAS TMEM218 KDELR2 CFAP20DC
VSIG2 NUMB ZEB2 ASDURF ATRAID STS MFAP2 DDB1 AKR7A2 MICOS10-NBL1 MGA TEX30 MXRA5 SPTAN1 DDX19A VAT1 AIRIM KHNYN ILRUN EEF2K CRK HIVEP2 TMED8 RBMS3 RHOBTB3
GUCD1 OGDH LIMD2 TBL1XR1 USP25 USP36 MMP19 KIF7 HSP90B1 GALC SEPTIN2 EPHB4 CBLN2 ETV2 SLC38A6 LMNB2 ANAPC5 SLC71A1 TXNRD3 THRB KDELR1 ZNF585A SNAP23 GOSR2 MMP14
CCL7 ERCC1 DACT1 KHDC1L ADAM15 COG3 TXNDC15 DOCK9 NUCB2 FOXO3B DNAJC3 ZC3HAV1L NAB2 VASN ATP10D TSPYL2 RUSF1 PSD3 IL4R BIN1 CYREN RUNX3 TCN1 CDC50B ZBTB47
EVC ABLIM1 USP21 FLT1 P4HA3 TNFAIP6 SYNE1 FAT3 IGF2BP1 SMAD2 DOK2 YAP1 BET1 ARF3 CD99 DENND2C PPP3CA GGA2 PPM1F R3HDM4 ENTPD5 SLC29A3 GORAB PPIB SIX5
ZCCHC24 ST6GALNAC6 ERBB2 SLC39A7 DNPH1 POLDIP2 ALG1 RNFT1 RABGAP1 SH3D19 CFLAR C21orf91 RXRG BOD1L1 ALG10B LRP10 RRBP1 LGALSL FAT4 EMCN ANAPC13 STX7 RNF141 VSTM2L EIF2S3B
EIF4G1 GSTK1 ADD1 TAMALIN PENK HTR7 PRICKLE1 GOLGA3 PRRX2 MMP3 DPY19L4 ZNF585B NSDHL ZNF829 FHIP2B UBTD2 CCDC186 BET1L TM2D1 CLUH SLC25A26 G2E3 DNAJC13 PARP8 PROSER2
MAP3K6 SERP2 ASXL2 PRRG1 PSCA MAVS MAGED1 SLC39A11 ZNF275 INPP1 CEMIP2 JDP2 DAGLA ADAM19 SLC26A2 ZNF263 BNC2 NAB1 ITPRIPL2 ANKRD13C DERL2 HACD4 VCAN HEATR3 PTPRU
P4HB EML4 INTS5 FMO1 ALDH9A1 COL6A5 ZDHHC4 TBC1D4 PEBP4 TSSK2 SFRP1 FLRT3 RNASEH2A TMEM254 POLR2H MMAB PRKCD ARL5A VSTM4 HADHA YPEL2 PTPRK CYB561A3 F8A1 DOCK1
CD163L1 TMEM109 GAS2L1 PCDHB15 CLN5 ARPIN-AP3S2 GPRC5C TMEM92 TEAD1 SLC35B3 VEGFC LGMN UBE2Z TRPM4 SMC1A THY1 TMED9 NSUN4 HTRA3 PPM1H BCL2L12 HAS2 WDR45 SIPA1L2 UGGT2
GLB1 MAPK3 PXDC1 TNIP3 CTDSP1 ECPAS HSD3B7 GRM1 SLC61A1 JAK3 ARHGEF40 FLII NHSL2 STX18 PKP4 CAVIN2 TMEM87A ZNF658 GGTA1 PLA2R1 GCC1 ZNF471 CTIF EMC3 H2BC12
ALPL AFF3 DNAJC14 IFT54 UBE2E2 DDX18 MYDGF LDLRAP1 LASP1NB MIDEAS KLHL29 C1orf216 TP53TG3F TTC9C SGK1 TRANK1 LTN1 FAM171A1 SSR4 TMEM45A LPIN2 EML3 ANXA5 WTIP ATP6V0A4
IL11RA TNFRSF1A NUDT12 INPP5F B3GNT9 SCAMP3 SERPINA5 PNPLA4 IPO7 ADAMTS19 PLAGL1 TMED1 POFUT2 PRKCSH COMMD2 CNOT12 NHLRC1 L3MBTL3 ZNF737 ASXL3 P3H2 DCTD KCTD8 SAMD9 TMED10
C1D KDSR LYSMD4 LPAR6 DYNLT3 PMEPA1 ZNF506 ABL1 NINJ2 FECH MECOM WARS2 MICAL2 AFF1 SERTAD1 EAPP FZD7 RGS2 DNAJB11 BEST1 UBAC2 DAND5 ANTXR1 SLC25A37 RIN1
CDC25B OTUD5 KCND2 IBTK PDIA3 WBP1L IRF2BP1 CSGALNACT1 KCNV1 CPEB2 PPA2 RREB1 URGCP CDH6 GABRA1 SETX GLMP CPZ RRAGC TRIM13 TMEM248 PABPC4L ARSI SLC71A2 LATS1
PMPCA ENPP2 SKIL PIAS2 ZNF667 GFUS PDPK1 FAM8A1 LAPTM4A TWIST1 EGFR BCL2A1 CCDC126 PDIA6 SYDE2 BTBD6 TBC1D9B EOGT RNF149 SERPINB1 ADGRL2 LIPM ATXN7L3B FCGRT RBM27
NELL2 CDH11 KDM6A DIO2 PTPRQ CKLF ACAD11 CNNM1 MAGED2 DSTYK CDC42BPA BBOF1 MFN2 MXRA8 SLC35A2 SUMO2 CLTC ERAP1 JHY SHROOM4 ITIH5 SLC9A1 CLTB SCAMP2 MAGT1
MRGBP QARS1 CXCL1 CALHM5 PCDHA12 PACS1 PIGC SPECC1L SAR1A HEY2 STK17B LCA5L PTGR1 CYBRD1 MAP3K8 SEMA6B DNPEP PERP MILR1 IFITM3 WWOX SVEP1 CMKLR2 MBD4 FOXP1
PTPRD TCFL5 DDX59 SPSB1 TMEM41A PDLIM4 SMAD6 PCOLCE HOMER2 CERS6 SLITRK1 MAGEL2 CHD3 ARMCX1 AP2A1 APCDD1 AGPAT2 SLC25A1 NR3C1 SCFD1 MIA3 COPB2 INHBA RBM11 SQOR
DGKB LEMD3 UBL7 CDK15 GHR SLC2A3 IL36R HMCES DSE STAT5A LETMD1 MOGAT3 SURF4 TBKBP1 TM9SF2 COPA MGST3 S1PR2 MYCBP2 EMILIN1 ADIPOR2 SCUBE2 RCAN2 AFG3L2 OGT
MCCC2 TMC6 TRIM39 NDFIP2 CALR CPNE4 FAM107B BICC1 SEPTIN10 SLC30A1 ZNF449 ZNF518B UBE4A THG1L PEX11G PTH1R GZMA ZNF544 ODAD2 LNP1 STAMBPL1 UNC45A QPCTL SEMA3C SSPN
TTC17 ATP1A4 HIVEP1 ANKRD17 MAN1B1 ISL1 COMMD8 ZFHX3 ADPGK ZNF362 YIPF5 SH3PXD2A IPO4 ALG2 HCFC2 RAB5B LRRC58 SLC39A8 FGF14 RNF216 SEC14L6 FLRT2 ARHGEF28 MDFIC EPAS1
SS18 NOTCH2 PDXDC1 SLC41A3 ESM1 RAB3IL1 WNT5A GALNT3 PGRMC2 PDE4B DYRK2 ARMCX4 NCR3LG1 RIPK2 SDF4 ZFAND1 EMC10 GLT8D2 FOXP2 BLTP2 SULF2 NUDCD3 GOLPH3 TMEM167A SDF2
KCND1 STX17 STOML2 SLC35H1 ZNF467 TPBG SLAIN2 GLP2R FOXO3 XBP1 GINM1 TXNRD2 RASA3 ATXN1L NEK9 AHR UBN1 ANKRD50 LAGE3 H6PD KCNAB1 TBL2 FIBIN GEMIN2 LHPP
GCFC2 PDE3A ZNF343 AMIGO2 KCNH8 PDZRN3 SDHA MARCHF1 ZNF529 BMP2K EPHB6 TMEM71 EIF1AX P3H1 CCDC102A RHOD GALNT11 PRKCA EEIG2

Gene list: GSE162892 4 V 0 ISOX HUMAN
Study: GSE162892
